Organism: Homo sapiens
Source: Harmonizome dataset Tahoe Therapeutics Tahoe 100M Perturbation Atlas
Set type: drug perturbation
Association: gene-drug perturbation associations by differential expression of gene following drug perturbation
Measurement: gene expression by RNA-seq

Increased expression (100):
- AKAP12 (A-kinase anchoring protein 12)
- HSP90AB1 (heat shock protein 90 alpha family class B member 1)
- POTEF (POTE ankyrin domain family member F)
- TPM3 (tropomyosin 3)
- ERRFI1 (ERBB receptor feedback inhibitor 1)
- ZCCHC7 (zinc finger CCHC-type containing 7)
- ITPR2 (inositol 1,4,5-trisphosphate receptor type 2)
- IMMP2L (inner mitochondrial membrane peptidase subunit 2)
- CSDE1 (cold shock domain containing E1)
- TXNRD1 (thioredoxin reductase 1)
- LRPPRC (leucine rich pentatricopeptide repeat containing)
- BIRC6 (baculoviral IAP repeat containing 6)
- BBX (BBX high mobility group box domain containing)
- ASH1L (ASH1 like histone lysine methyltransferase)
- KCNMA1 (potassium calcium-activated channel subfamily M alpha 1)
- PRKDC (protein kinase, DNA-activated, catalytic subunit)
- BRD2 (bromodomain containing 2)
- EXT1 (exostosin glycosyltransferase 1)
- SLC4A7 (solute carrier family 4 member 7)
- MACF1 (microtubule actin crosslinking factor 1)
- USP34 (ubiquitin specific peptidase 34)
- VMP1 (vacuole membrane protein 1)
- TBC1D5 (TBC1 domain family member 5)
- IPO7 (importin 7)
- ANO6 (anoctamin 6)
- MED13L (mediator complex subunit 13L)
- PTK2 (protein tyrosine kinase 2)
- ERC1 (ELKS/RAB6-interacting/CAST family member 1)
- RAD51B (RAD51 paralog B)
- SNRNP200 (small nuclear ribonucleoprotein U5 subunit 200)
- FNDC3B (fibronectin type III domain containing 3B)
- KDM2A (lysine demethylase 2A)
- PCBP2 (poly(rC) binding protein 2)
- NOTCH2 (notch receptor 2)
- SFPQ (splicing factor proline and glutamine rich)
- TAS2R14 (taste 2 receptor member 14)
- VPS13B (vacuolar protein sorting 13 homolog B)
- HSPA9 (heat shock protein family A (Hsp70) member 9)
- PRELID2 (PRELI domain containing 2)
- PDIA3 (protein disulfide isomerase family A member 3)
- EXOC4 (exocyst complex component 4)
- AEBP2 (AE binding protein 2)
- CSNK1A1 (casein kinase 1 alpha 1)
- HIVEP2 (HIVEP zinc finger 2)
- LPP (LIM domain containing preferred translocation partner in lipoma)
- FNIP1 (folliculin interacting protein 1)
- WNK1 (WNK lysine deficient protein kinase 1)
- GNAI3 (G protein subunit alpha i3)
- HNRNPR (heterogeneous nuclear ribonucleoprotein R)
- ENO1 (enolase 1)
- ASAP1 (ArfGAP with SH3 domain, ankyrin repeat and PH domain 1)
- COPA (coat protein complex I subunit alpha)
- ADIPOR2 (adiponectin receptor 2)
- FAM168A (family with sequence similarity 168 member A)
- SENP6 (SUMO specific peptidase 6)
- HSPA8 (heat shock protein family A (Hsp70) member 8)
- NBAS (NBAS subunit of NRZ tethering complex)
- PNN (pinin, desmosome associated protein)
- MORF4L2 (mortality factor 4 like 2)
- KTN1 (kinectin 1)
- CAMTA1 (calmodulin binding transcription activator 1)
- ATXN1 (ataxin 1)
- DST (dystonin)
- FXR1 (FMR1 autosomal homolog 1)
- HNRNPC (heterogeneous nuclear ribonucleoprotein C)
- ERO1A (endoplasmic reticulum oxidoreductase 1 alpha)
- EIF4G3 (eukaryotic translation initiation factor 4 gamma 3)
- HUWE1 (HECT, UBA and WWE domain containing E3 ubiquitin protein ligase 1)
- HMGA2 (high mobility group AT-hook 2)
- ACTR3 (actin related protein 3)
- PPM1L (protein phosphatase, Mg2+/Mn2+ dependent 1L)
- NCKAP1 (NCK associated protein 1)
- MSN (moesin)
- ZBTB1 (zinc finger and BTB domain containing 1)
- AGAP1 (ArfGAP with GTPase domain, ankyrin repeat and PH domain 1)
- AFF3 (ALF transcription elongation factor 3)
- HNRNPA2B1 (heterogeneous nuclear ribonucleoprotein A2/B1)
- EIF4G2 (eukaryotic translation initiation factor 4 gamma 2)
- HSP90B1 (heat shock protein 90 beta family member 1)
- CNOT1 (CCR4-NOT transcription complex subunit 1)
- FMNL2 (formin like 2)
- ERBIN (erbb2 interacting protein)
- DNAJA1 (DnaJ heat shock protein family (Hsp40) member A1)
- GSK3B (glycogen synthase kinase 3 beta)
- ANKRD36 (ankyrin repeat domain 36)
- DDX39B (DExD-box helicase 39B)
- PDIA6 (protein disulfide isomerase family A member 6)
- ZFAND3 (zinc finger AN1-type containing 3)
- ZBTB20 (zinc finger and BTB domain containing 20)
- RSF1 (remodeling and spacing factor 1)
- NF1 (neurofibromin 1)
- USP24 (ubiquitin specific peptidase 24)
- EML4 (EMAP like 4)
- TSR1 (TSR1 ribosome maturation factor)
- THSD4 (thrombospondin type 1 domain containing 4)
- TFG (trafficking from ER to golgi regulator)
- ATP2A2 (ATPase sarcoplasmic/endoplasmic reticulum Ca2+ transporting 2)
- UBE2H (ubiquitin conjugating enzyme E2 H)
- PKN2 (protein kinase N2)
- CKAP5 (cytoskeleton associated protein 5)

Decreased expression (100):
TMSB10, YBX3, TFPI2, PTMA, GAPDH, GRAMD1B, RPL35A, RPL23, NAP1L1, RPL26, RPL37, RPL12, RPLP1, RPS3, TPT1, RPS8, MT2A, RPS21, RPS27A, RPS19, RPL37A, RPL36, RPL34, MYL12B, RPS29,
RPL9, TM4SF1, RPS12, MYL12A, VIM, RPL32, CAVIN1, RPS27, ATP1B3, RPLP0, ATP11A, RPL19, RPL31, PTPRF, RPL35, RPL5, RPL38, RPL11, IGF1R, RACK1, RPS4X, WSB1, RPL17-C18orf32, RPL13A, NUCKS1,
SEMA4B, TPI1, ACTG1, NCOA7, RPS24, GNAS, FTL, KLF6, ARPC2, RPLP2, RPL28, POLR2A, RPL27, RPS10, SLC2A3, ATP5F1E, FUS, RPS15, BASP1, RPS20, DDX17, LDHB, BSG, RPL30, LOC112694756,
S100A6, NACA, NSUN6, ELL2, PSMA7, RPS14, PABPN1, RPS16, EIF4A1, MAP3K14, H3-3B, RPL8, EIF1, HELZ2, DDX5, SINHCAF, MAP3K2, FHL2, ZBTB7A, RPS5, ARL6IP1, PFN1, H1-0, TRPC4AP, GSTP1

Gene list: Menadione_NCI-H23
Menadione perturbation in NCI-H23 cell line (Tahoe Therapeutics)
